# CRCGN015_HEPG2_48H:M23

Organism: Homo sapiens
Source: Harmonizome dataset Carcinogenome Chemical Perturbation Carcinogenicity Signatures
Set type: small molecule perturbation
Association: gene-small molecule perturbation associations by differential expression of gene following small molecule perturbation
Measurement: gene expression by L1000 assay

4-nitropyrene 33.98 um perturbation at 48 h in HEPG2 (Carcinogenome)

Increased expression (500):
ABHD4, CDPF1, RALGDS, INPP1, MICALL1, BLCAP, CPSF4, LRP10, DNAJB2, SKIC2, PHLDA3, ABCB6, FDXR, P4HA2, DDB2, TIGAR, THSD1, MAPK13, SESN1, BTG2, IL4R, ZMAT3, ZNF79, CXCL13, TXLNA,
NSUN3, DHRS7, UFM1, EPS8L2, DUSP14, LOXL1, SCPEP1, CDIP1, APOBEC3C, ADRB2, RPS6KA1, RABGGTA, GALNS, GPC1, TERF2IP, PMAIP1, ANKRA2, EPHA2, LOC122526780, FOSL1, CEL, TOB1, IER3, FASN, PAOX,
TWF2, PITPNM1, HSPB1, GLTP, TDP2, SDC4, EGR1, CCDC90B, MICALL2, ZNF212, PSMB5, DYRK3, H2AC6, STARD5, GABARAPL1, INPPL1, SCRIB, FAM131A, REXO2, SIRT7, GSDME, HSPBAP1, TRAFD1, GSTT2B, MDM2,
BAX, GRN, HEBP1, TBK1, SOWAHC, CCDC86, CERS4, MKNK2, MAPKBP1, CSRNP2, CYBC1, SLC25A22, CHD8, ABCC10, RRAGC, UBE2Q1, PRKCD, RHOF, HSD11B1, ZNF211, COL17A1, PAGE4, SGSH, PERP, MAN1B1,
SFTPA2, XYLT2, CBX6, KHNYN, KRT17, AOAH, TRIAP1, IER2, STOM, STAT1, RNF25, KIFC3, CCND3, ERCC3, ALDH7A1, RNPEP, RAB38, TMEM59, ITGAX, COL4A5, JAG2, GCC1, FAM50B, ZNF23, PPP1R13L,
CALCOCO1, HTATIP2, TRIM38, PSMB8, USB1, EDN2, GPR87, TJAP1, STAT3, VPS4B, SPATA20, RFNG, ALDH3A1, PTGES, SLC49A3, H2BC21, CD52, YIPF3, EHBP1L1, MAP7D1, LAMB3, TUT7, CLCA2, XPC, GNAI1,
TNFRSF10B, NAB2, PSTPIP1, SURF2, CTSL, INPP5D, GCLC, RIOK3, CCL18, ZNF589, ELMO2, AVPI1, AMPD2, GTF2B, PLXNB2, MAFG, ARPC1B, CCDC92, ZNF226, PLEC, RIPK1, CHIC2, H2AB2, CYP4F11, RCBTB1,
DTD1, CHMP5, BCL6, TBC1D2, HSPA4L, RNF39, MXI1, C1QL1, SLC20A1, TMBIM1, GSAP, OFD1, SEC14L2, SLC48A1, CCDC51, IP6K2, BDH1, GPR153, SLC7A5, TOR1A, CLBA1, MICAL1, ARAP2, IL21R, HOXA1,
HSD17B3, MED9, RND3, SLC9A1, STEAP3, ANXA8L1, LAP3, PI4K2A, AEN, ITPKC, AP1G2, CHPF2, CYTH4, RETREG2, ATF3, LITAF, DUSP5, RIPK4, PHLDA2, TMEM40, BECN1, ZNF692, FBXW7, DSG3, KEAP1,
MDFI, HDHD5, TOR4A, UBAP1, PROSER1, GDE1, SEC31B, ARSA, BATF, TOR1B, TNFSF9, PPME1, PLK3, MMADHC, COL7A1, IL18, SNAI2, GSTM3, TRMT2A, HLA-C, PLD3, CXCL9, FHIP2B, HSD17B10, GAA,
MTHFD2, PIR, CAPN10, SYNGR3, S100A11, TNKS2, KRT18, SLFN12, SUN2, ZNF562, PTGDS, SH3GLB2, PLTP, TRIM62, SYNM, SP140L, PTPN6, IL2RA, ARAP1, SREBF1, SPSB1, CCNG2, IER5, NINJ1, PLA2G2D,
IGF2R, TP53I3, CLDN4, ANKRD10, POLR2H, SH2D2A, ZNF219, SLC39A1, CDC50A, GM2A, ZNF197, CTSV, IPO13, TRAF4, ZFC3H1, ZNF12, PINK1, PARP12, C4A, ZNF140, PSMB9, DUSP2, NR1H3, ST3GAL5, SLC75A1,
MRFAP1L1, NADSYN1, SSH3, SLC30A1, CORO2A, KDM5C, HSPB8, DNASE1L1, CES2, SFXN3, BBC3, DUSP6, SLAMF8, CEMIP2, TRIP6, SS18L1, EXOC2, KDM7A, RGL2, MMP9, TDG, KRT5, WHRN, ZNF446, FUCA1,
CCP110, AAMP, MMP14, EIF4A2, SLC25A28, KCTD9, BCL2L2, ZBTB43, CARD8, CD82, ZBTB17, TOLLIP, COQ10B, ST18, AIM2, POMP, PNKP, CPLANE2, RAB5IF, NFS1, ST14, TRIM22, ECM1, DGKA, POLM,
GBP2, OPLAH, IL17RA, ACOT13, SMUG1, NOTCH1, PLXNA1, SEMA4A, PDCD6, KIZ, TLE3, MAP1LC3B, DOK7, TRIM68, ACADVL, COQ8A, PKP3, GADD45A, FBN2, GRIN2C, GAGE8, KRI1, SIGLEC15, BAK1, TFE3,
MAPK12, GBA1, GTPBP2, CHMP1B, FRS2, SLC67A1, JMJD7, KDSR, LOC102724428, RYR1, AMZ2, ZFTRAF1, NRIP3, MBD1, NEFH, ELMO3, BASP1, KCTD7, BANK1, MYBPC1, RXRA, KIAA0930, CST3, ISL1, POPDC2,
EML2, VPS37C, ARHGAP25, CBX7, PHF1, LOC124904942, TSPO, SQSTM1, RIC8A, PLEKHM2, TMEM9B, NFE2L1, GHITM, CIC, TMUB2, APLP1, ABCA2, TRAPPC6A, PLOD3, TNNI2, UNKL, CES1, ISCU, DDX27, CNKSR1,
DLG5, CYB561D2, HECTD3, KLF5, TP63, HLA-B, HIF1AN, IL2RB, ABCD1, PSMB4, EEF1A2, SHC1, TNPO2, RING1, TUBG2, TGM3, INO80B, ALAS1, FRMD4B, EPHX1, HHAT, GLRX, AIRIM, PSTPIP2, AAGAB,
NDUFB5, ZNF337, SCHIP1, GRAMD4, CABYR, YRDC, NELFE, TKTL1, BMP1, CDC37L1, ZNF45, RAB11FIP2, CCNL2, ATG4A, ZNF557, BHLHE41, ATG9A, PNMA8A, MED22, MTRF1, BTN2A1, ATP6V1G1, USP33, HOXA5, ULK1,
BGLAP, UBXN7, HLA-F, BCL2L13, LAMA5, RAB33A, YBX3, CLN8, IQSEC2, FXR2, REXO4, KYAT1, ITGAV, ATP1B1, CSTA, RPLP2, LY6G6F-LY6G6D, TUBA4A, PLCH2, BSDC1, SLC2A1, ZFYVE16, HABP4, PAQR6, SERTAD2

Decreased expression (538):
PLIN2, CEBPZ, ALDH1A1, MCM3, APOH, APOA2, STMN1, NFIL3, PROM1, DERA, HADH, MCM6, PPARG, RSU1, HPRT1, HSD17B11, EPB41L2, KIF15, ATF6, EHHADH, XYLT1, PGM1, CZIB, RNASE4, TCF12,
RGS7, FIRRM, MCM10, GINS2, PYCR1, USP1, CCNA2, STIL, TTK, FBXO5, NUCB2, RABL3, MYBL2, RHOBTB1, MNAT1, MTHFD1, SPC25, PHACTR2, ELOVL6, PCOLCE2, PLK4, ZMYM4, SKA1, HMGA2, IL23A,
CDH11, FDFT1, SEC31A, SELE, ADNP2, MCM5, ARHGAP11A, LBR, GIPC2, GNB1, KIF4A, ANKRD28, MPC2, RBM3, PHOSPHO2-KLHL23, SHCBP1, GPHN, PKIG, FAM171A1, DPYSL2, H2AZ2, DET1, ADRA2C, HMGCS1, IL17RB,
S100P, AVEN, HMGCR, LSM6, CADPS2, AURKB, LRRC40, NREP, PPIH, NME4, SIAH1, PAPSS2, ARL2, KIF14, LRRC59, DDX10, CTNNAL1, PLK1, FLT3, KDELR2, DUT, SOAT2, CENPE, ABCB7, PHKB,
EIF2B3, TTC27, DNAJC15, CCDC170, ELP4, ANAPC15, VASH2, RAP1GDS1, EBAG9, KAT8, HNRNPDL, PCBD1, CENPI, MYLK, FOXN2, KIF18A, UGP2, PGM3, RBMX, VRK1, GINS1, PRC1, PECR, COX16, MAN1A1,
MSRA, DCK, RNF130, SEPHS1, L1TD1, GPR176, BIRC5, BRCA1, TMEM97, CDC45, RNF144A, H2AZ1, APBB2, PFAS, POLD2, CDC6, ORC3, SMC3, PSRC1, DOCK2, LSM3, TF, CDCA3, RSRC1, ANO10,
PDSS2, DIAPH2, COPZ1, VPS26C, LEPROTL1, FAM117A, GALK2, MSH2, NLK, SMARCC1, NFKB1, ANG, DAZAP1, CLIC4, BCLAF1, DHFR, MCMBP, MFAP5, KIF18B, MPC1, DLGAP5, A1CF, LTBP1, LRRC17, EPS8,
CD7, OIP5, GAS2, MIS18BP1, HBG1, LIMS2, MCM7, CENPB, RNF103-CHMP3, TRIM24, TIPIN, EMP2, CPED1, CCNB2, POLE2, MAP3K4, MYO10, SEC13, KIF23, NASP, RAMP3, UTP20, CHAF1B, CALB1, YWHAH,
PEAK1, ATAD5, ERCC6L, CRYM, ALDH8A1, TCP1, TRMT5, HAVCR1, INPP5A, TASP1, CCT6A, HNRNPAB, RNF2, WDHD1, NUP93, NUP54, DHRS3, SEPTIN7, PCMT1, SNRPB, FBF1, ERI3, SRSF3, MYC, HSPB2,
NLRP4, NHP2, SKI, UBE2NL, EHBP1, ALDOC, HAS2, CER1, E2F8, PLEKHS1, MUC7, SF3B5, ITFG1, CAMKMT, LANCL2, RRP15, AHSG, HMMR, WDR76, STX2, RMND1, FHL5, FZD4, PGCKA1, DCAF6,
JRKL, IFT52, USP21, GPN1, FXYD2, OXCT1, KPNA2, SLC39A8, PTGES3, NUP43, ST3GAL6, SERPINA10, SQLE, CYP51A1, MPV17L-BMERB1, ARHGEF6, RPS6KA3, FBL, CDC40, CHAF1A, USP39, IFNAR2, HS2ST1, KCNK2, ORC6,
CHL1, PXMP2, NUS1, SUV39H1, UBA2, ABCE1, FYN, SYTL3, SNRPA, MTMR2, BLOC1S1, FAIM, POLK, UGT2B17, RGN, TARBP1, APOM, ANK2, NBAS, ROCK2, RAD51, DENND10, NUSAP1, QPRT, TFB1M,
HAT1, NSMCE4A, PGLS, ANAPC1, IPCEF1, KIF2A, LLGL2, ZEB1, PPIP5K2, LZTS3, SYT2, DCTPP1, CDT1, CENPQ, PROS1, ZNF587B, MAP3K1, DDAH1, CTPS2, GPER1, DHX35, MSH6, EXOSC9, PPIB, CDH2,
ENOX1, CDC20, NCK2, TBC1D8B, PRIM1, SPAG5, NUP205, EZH2, AKAP12, RBBP9, CENPA, EML4, FANCC, VCAM1, ZMYM1, SIPA1L1, NPR2, KDELR3, CREB3L2, MCUB, SRFBP1, POLE, MLLT10, SYNCRIP, CLDN10,
PCCA, HSPA14, AP3B1, COG7, PIMREG, CXCL6, FOXJ3, CASP8AP2, PDE3B, PARPBP, STAG2, ASGR1, GNA12, HNRNPA3, NLGN4X, PTGER2, SORL1, ITIH2, MTREX, CHEK1, SOSTDC1, SEPTIN11, SLC2A2, FBLN5, S100G,
MORF4L1, SMC5, MIS18A, ICE2, HERC1, GLDC, PTPRK, MRPL23, PITPNC1, EIF3CL, RAB23, NOX4, BBOX1, CLOCK, AMT, PAH, S100A1, LYZ, UQCRC2, WRN, ATG5, SLC22A7, DDC, NCOA3, PHYH,
GTF3C2, CEP350, FUT5, ASPM, DONSON, SNRNP25, VSNL1, EIF3K, KHK, MYO1D, NAA15, BCKDHB, FCF1, SYNE2, GATM, INTS14, C1QTNF3, LIME1, LSM5, TRA2B, FAM184A, CLEC1A, SLC13A1, EDNRB, ZSCAN5A,
SLC25A13, TMA16, PLCB1, NANOG, TMED10, SNRPA1, PDCD5, CEP57, PPP2R5E, RBM14-RBM4, NUP133, TIPARP, ASB13, BLM, MKI67, SRSF2, KIF2C, URB2, MAP3K13, NCAPD2, DHRS7B, CYB5B, COL5A3, SSR3, CDK4,
SMARCE1, SF3A2, BSPRY, ACSS3, MRPL19, CTSG, RAD51AP1, MEF2A, PTPN12, ANXA6, C4BPA, RFC2, NEIL3, PALMD, PBK, POLA2, SMYD3, KIAA0586, WDR18, RPUSD2, SAE1, RPA3, CD207, TM4SF5, PAICS,
PSMG1, MCM4, SPOCK2, EXO1, RNFT2, TOMM22, BEX2, DBNDD1, ERN2, MPZL1, KL, APBA1, NDC1, ELAVL1, MTHFD2L, MBNL3, FABP7, TSPAN7, KCNA3, TOPBP1, MDN1, DDX39A, IDI1, CENPF, TRMT11,
SLCO4C1, FUT4, ROCK1, SFRP4, OSGIN2, IMMT, SOCS6, PDSS1, FGFR4, INTS9, ADH6, SRBD1, MATCAP2, ANKRD27, TRPM3, TOP2A, ZNF609, IMPA2, RANBP17, MGLL, ITGA4, CYB5A, GLYAT, HERPUD1, ZNF286A,
MAOB, ANAPC10, CDK2, CS, ACTG2, DPPA4, RNASE2, SLCO5A1, PSME3IP1, FAR2, SETD2, ILK, VCAN
